Gene list: Diphenhydramine_A-427
Species: Homo sapiens
Database: Harmonizome dataset Tahoe Therapeutics Tahoe 100M Perturbation Atlas
Description: Diphenhydramine perturbation in A-427 cell line (Tahoe Therapeutics)
Set type: drug perturbation
Association: gene-drug perturbation associations by differential expression of gene following drug perturbation
Measurement: gene expression by RNA-seq

Increased expression (100):
HSP90AA1, HSP90AB1, AREG, ERRFI1, ANXA1, PCBP2, NPM1, MKI67, EEF2, SERPINB2, TPI1, HSPD1, RPS2, SRRM2, KIF5B, HSPA9, ENO1, FTH1, ALDH1A1, EIF4G1, CRIM1, TPM3, HDGF, TOP2A, PTMA,
HNRNPA1, AKAP12, DNAJC5, HSP90B1, CENPF, CSNK1A1, EIF4B, VIM, ERC1, PTGES3, RPS12, SRRM1, RPS3, XPOT, H1-0, UAP1, MAP1B, SPTBN1, MACF1, KPNA2, BNIP3L, ERO1A, BRD2, SET, DST,
RRM2, SYNE2, SFTPA2, SSRP1, OLR1, EPRS1, RPS7, YAP1, PTMS, RPL3, DDIT3, HSPA8, MYL6, POTEF, NOLC1, PRRC2C, PNN, SMC1A, USP9X, PDIA6, TPM4, YBX1, BNIP3, LDHB, RERE,
RACK1, PA2G4, GARS1, LDHA, ANP32E, NFE2L1, EIF4G2, SMC4, ATF4, GFPT1, KTN1, PRKCI, DSPP, ANKRD12, HNRNPU, EHBP1, ANKRD36, TOMM20, TAF15, TTC3, MARS1, EIF5, ATRX, HNRNPR, ZEB1

Decreased expression (100):
- GAPDH (glyceraldehyde-3-phosphate dehydrogenase)
- SEMA3A (semaphorin 3A)
- PDE4D (phosphodiesterase 4D)
- STARD4 (StAR related lipid transfer domain containing 4)
- MGAT4C (MGAT4 family member C)
- SLC38A2 (solute carrier family 38 member 2)
- CELF2 (CUGBP Elav-like family member 2)
- PCDH7 (protocadherin 7)
- TMSB10 (thymosin beta 10)
- DCBLD2 (discoidin, CUB and LCCL domain containing 2)
- ZBTB20 (zinc finger and BTB domain containing 20)
- TPT1 (tumor protein, translationally-controlled 1)
- NLGN1 (neuroligin 1)
- MARCHF6 (membrane associated ring-CH-type finger 6)
- RPS24 (ribosomal protein S24)
- IMMP2L (inner mitochondrial membrane peptidase subunit 2)
- FUS (FUS DNA/RNA binding protein)
- USP34 (ubiquitin specific peptidase 34)
- TMEM123 (transmembrane protein 123)
- ERBB4 (erb-b2 receptor tyrosine kinase 4)
- NFAT5 (nuclear factor of activated T cells 5)
- ACTG1 (actin gamma 1)
- RPL34 (ribosomal protein L34)
- EXOC6B (exocyst complex component 6B)
- RPL38 (ribosomal protein L38)
- MMP12 (matrix metallopeptidase 12)
- NEK7 (NIMA related kinase 7)
- RPS15 (ribosomal protein S15)
- ADGRG6 (adhesion G protein-coupled receptor G6)
- MYL12B (myosin light chain 12B)
- TMEM41B (transmembrane protein 41B)
- PCNP (PEST proteolytic signal containing nuclear protein)
- RPL32 (ribosomal protein L32)
- TRMT112 (tRNA methyltransferase activator subunit 11-2)
- RPS21 (ribosomal protein S21)
- CXADR (CXADR cell adhesion molecule)
- MTAP (methylthioadenosine phosphorylase)
- RAB1A (RAB1A, member RAS oncogene family)
- HNRNPA2B1 (heterogeneous nuclear ribonucleoprotein A2/B1)
- BCHE (butyrylcholinesterase)
- LRRTM4 (leucine rich repeat transmembrane neuronal 4)
- GNB1 (G protein subunit beta 1)
- RPLP0 (ribosomal protein lateral stalk subunit P0)
- NFE2L2 (NFE2 like bZIP transcription factor 2)
- GNAS (GNAS complex locus)
- LMO7 (LIM domain 7)
- HSPA5 (heat shock protein family A (Hsp70) member 5)
- CUBN (cubilin)
- VCL (vinculin)
- RIMS2 (regulating synaptic membrane exocytosis 2)
- LOC112694756 (uncharaterized LOC112694756)
- NPC1 (NPC intracellular cholesterol transporter 1)
- PPP2CA (protein phosphatase 2 catalytic subunit alpha)
- ATP11A (ATPase phospholipid transporting 11A)
- TXNRD1 (thioredoxin reductase 1)
- RASA2 (RAS p21 protein activator 2)
- AHNAK (AHNAK nucleoprotein)
- CCNI (cyclin I)
- BIRC3 (baculoviral IAP repeat containing 3)
- TEAD1 (TEA domain transcription factor 1)
- RPL6 (ribosomal protein L6)
- RPS5 (ribosomal protein S5)
- RPL4 (ribosomal protein L4)
- RPLP1 (ribosomal protein lateral stalk subunit P1)
- DPYD (dihydropyrimidine dehydrogenase)
- PRR16 (proline rich 16)
- CMSS1 (cms1 ribosomal small subunit homolog)
- RAP1B (RAP1B, member of RAS oncogene family)
- ZSWIM6 (zinc finger SWIM-type containing 6)
- ZNF217 (zinc finger protein 217)
- TNPO1 (transportin 1)
- TIGAR (TP53 induced glycolysis regulatory phosphatase)
- PPP6R3 (protein phosphatase 6 regulatory subunit 3)
- TWSG1 (twisted gastrulation BMP signaling modulator 1)
- IL6ST (interleukin 6 cytokine family signal transducer)
- CCND1 (cyclin D1)
- CNOT2 (CCR4-NOT transcription complex subunit 2)
- GOLT1B (golgi transport 1B)
- AP3S1 (adaptor related protein complex 3 subunit sigma 1)
- RNF13 (ring finger protein 13)
- NABP1 (nucleic acid binding protein 1)
- EIF4A2 (eukaryotic translation initiation factor 4A2)
- ADNP (activity dependent neuroprotector homeobox)
- ARID2 (AT-rich interaction domain 2)
- ELF2 (E74 like ETS transcription factor 2)
- PIK3CA (phosphatidylinositol-4,5-bisphosphate 3-kinase catalytic subunit alpha)
- ABI2 (abl interactor 2)
- ROBO2 (roundabout guidance receptor 2)
- RPL35A (ribosomal protein L35a)
- FBXO11 (F-box protein 11)
- TNFRSF10B (TNF receptor superfamily member 10b)
- RPS23 (ribosomal protein S23)
- RPL5 (ribosomal protein L5)
- DKK1 (dickkopf Wnt signaling pathway inhibitor 1)
- NCEH1 (neutral cholesterol ester hydrolase 1)
- RALY (RALY heterogeneous nuclear ribonucleoprotein)
- TAS2R14 (taste 2 receptor member 14)
- ARFGEF2 (ARF guanine nucleotide exchange factor 2)
- COG5 (component of oligomeric golgi complex 5)
- KLHL24 (kelch like family member 24)
